CA-50-SD02_0.1uM
Homo sapiens, Harmonizome dataset NIBR DRUG-seq U2OS MoA Box Gene Expression Profiles

Dose=0.1uM, Propentofylline, Adenosine Reuptake Inhibitors targeting SLC29A1, SLC29A2, SLC29A3, SLC29A4 (Novartis, 4938)

Link: https://pubchem.ncbi.nlm.nih.gov/compound/4938
Set type: drug perturbation
Association: gene-drug perturbation associations by differential expression of gene following drug perturbation
Measurement: gene expression by RNA-seq

Increased expression (3):
- BLVRB (biliverdin reductase B)
- COX8A (cytochrome c oxidase subunit 8A)
- GPX4 (glutathione peroxidase 4)
